alprostadil-2938
Homo sapiens, Harmonizome dataset CMAP Signatures of Differentially Expressed Genes for Small Molecules

Set type: small molecule perturbation
Association: gene-small molecule associations by differential expression of gene following small molecule perturbation
Measurement: gene expression by microarray

Increased expression (99):
GNLY, TIMP1, SAT1, SIPA1L1, ABHD6, GNA13, CCL22, LAMB3, ABCA1, PLA2G7, GRAMD1B, BDNF, IL1RN, PDE4D, ENTPD1, ARL4C, ZBTB38, ISG20, TKTL1, FOSL2, FOXA1, SLC16A10, HOXA5, CD300C, MXRA8,
DNAH17, BMP6, FPR1, SDC2, TFPI, ASAH1, OSM, IL11, PRDM1, SIK1, MX2, SPOCK1, MCAM, INHBA, FLRT2, FADS3, SKIL, WIPI1, FTH1P5, AREG, TNFAIP6, KYNU, CTNNA1, SERPINB9, C5AR1,
SLC6A12, SMOX, SH3TC1, HPSE, JOSD1, OLR1, TNFRSF21, ADARB1, GNG11, HLA-DRA, HOMER1, FTH1, SH2D2A, CSGALNACT1, GEM, CHST2, PRL, GABARAPL1, RASAL1, MCTP2, DOCK4, THBS1, RAB8B, CD86, CDKN1C,
MTUS1, COL4A2, TUBB2A, AVPI1, SPTAN1, BIN1, IFI30, DUSP1, CD38, SEL1L3, STAT4, NR4A3, CTSB, PDE4B, GPR183, PLSCR1, CREM, AXL, ID3, NR4A2, CHN2, PLCB1, LDLRAD4, DUSP4

Decreased expression (100):
TLR2, CCDC86, PUM3, FLT3, UNG, WDR43, TWNK, WDR12, PPAN, PIEZO1, IRF8, ITGAL, TPST2, DEAF1, FAM216A, BATF3, MRTO4, KIAA0930, APOL6, HDHD5, KCNA3, SLC1A5, ZNF593, DDX21, NDUFAF4,
IFRD2, CCL2, ANKRD55, MMACHC, EXOSC5, KCNN2, OSBPL1A, HMGA2, SLC39A14, EIF4EBP1, TAF4B, NIP7, CCNA1, SIGMAR1, CD69, LAMP5, TRHDE, ZNRD2, ZNF692, GPD1L, CHST12, C11orf21, FAR2, RRP9, PSAT1,
TRPM2, LRP3, LRRK1, NTHL1, WDR3, BYSL, RNF144A, NOC3L, PSTPIP2, MAK16, PWP2, UBE2J1, PES1, DENND2D, NAT10, PRDM13, CX3CR1, TEC, SRM, KIF21B, URB2, TNF, BIN2, GSAP, ARHGAP45,
QTRT1, RRS1, FCGR1BP, CCL4, PUS1, PUS7, DDX10, PFAS, STRA13, HDAC9, MYC, WT1-AS, MCM3AP-AS1, RUVBL1, ENPP2, DKK2, RCL1, CHAC1, CDC42EP3, RLIG1, HOPX, WT1, RPIA, COA7, MINDY3
